CRCGN013_HEPG2_24H:N10
Homo sapiens, Harmonizome dataset Carcinogenome Chemical Perturbation Carcinogenicity Signatures

glutaraldehyde 4.85 um perturbation at 24 h in HEPG2 (Carcinogenome)

Set type: small molecule perturbation
Association: gene-small molecule perturbation associations by differential expression of gene following small molecule perturbation
Measurement: gene expression by L1000 assay

Increased expression (25):
- LCN2 (lipocalin 2)
- CBR3 (carbonyl reductase 3)
- NOSIP (nitric oxide synthase interacting protein)
- MAMLD1 (mastermind like domain containing 1)
- MNAT1 (MNAT1 component of CDK activating kinase)
- GSTZ1 (glutathione S-transferase zeta 1)
- DDX42 (DEAD-box helicase 42)
- LYN (LYN proto-oncogene, Src family tyrosine kinase)
- PPARG (peroxisome proliferator activated receptor gamma)
- HLA-DMA (major histocompatibility complex, class II, DM alpha)
- ABCC5 (ATP binding cassette subfamily C member 5)
- C2CD2 (C2 calcium dependent domain containing 2)
- CHN1 (chimerin 1)
- SNAP25 (synaptosome associated protein 25)
- PEX11A (peroxisomal biogenesis factor 11 alpha)
- EGF (epidermal growth factor)
- PRR15L (proline rich 15 like)
- KCNK1 (potassium two pore domain channel subfamily K member 1)
- PRKCH (protein kinase C eta)
- ADAT1 (adenosine deaminase tRNA specific 1)
- DIPK1A (divergent protein kinase domain 1A)
- F3 (coagulation factor III, tissue factor)
- DDAH1 (dimethylarginine dimethylaminohydrolase 1)
- CDK19 (cyclin dependent kinase 19)
- GAB2 (GRB2 associated binding protein 2)

Decreased expression (18):
IARS2, ST6GALNAC2, GNAS, CASP7, HSD17B11, PPP2R5E, LAP3, MRPS2, CDC20, FGFR4, TLR4, PGAM4, UBE3C, CRK, SLC35F2, SLC7A5, ZMPSTE24, ADI1
